OVOL1 OE PC3 HUMAN GSE48230 RNASEQ UP
Homo sapiens, ChEA3 benchmark signatures

Content: genes that go up after a single transcription factor is knocked out, knocked down or overexpressed (GEO study)

Genes (337):
DIAPH1, ACTB, TUBA1C, SPTSSB, SRRM2, LAMA4, PI3, PTGFRN, RPS26, HSPD1, PRMT1, HMGB1, MYO1E, MTCL2, SOD3, ASPH, TUBA1B, ARHGAP29, GMPS, MED14, SLC12A2, CDK1, NMD3, NUCKS1, KRT15,
MYC, PYGB, DLG5, EIF4G1, PHLDA1, TIMP2, ITGB2, DKK1, HIGD1A, LAD1, FOSL1, CENPF, ARHGDIA, B3GALNT1, ANLN, INHBB, YWHAZ, F2R, GSPT1, PARP1, MT-ND6, ALDH1A3, GAPDH, S100A9, PAPOLA,
ZNF217, NME2, ESRP1, FAM120A, DHCR7, NUCLEOLIN, SELENON, IGF2BP2, UBR5, CS, AGRN, FAM131B, PA2G4, SERTAD2, LY6E, TOP2A, FABP5P11, PAPSS2, LARP1, EEF1A2, ITGB4, YWHAE, FADS2, TXNDC5, PRDX2,
MT-CO3, IER3, FLNB, EPRS1, CTSB, CXCL1, DUSP4, H3-3A, CDK4, DYNLL2, OVOL1, ATAD2, PKIB, PXDN, HMGA1, RPL6, MAP4, SRMS, RPS15A, NFE2L3, ARF1, EIF4A1, CERS2, RPS14, RAD23A,
PAICS, PTGES3, RPL18A, RPL23AP42, TMBIM6, TCP1, ZCCHC24, HNRNPA1, APOBEC3C, MYOF, TFRC, MT-ND1, ATP1A1, SUMO2, RPS15, KRT18, ANTXR2, ARHGAP11A, RPL32, TCOF1, SLC25A39, CLSTN1, PRKDC, NF2, AHCY,
RPL37, MYH9, EPCAM, PTPRF, PEG10, PPDPF, LMNB2, FN1, PSMB3, SEMA6B, PLEC, AGPAT3, RRM2, FOXA1, PABPC4, COL5A2, STMN1, GNG12, TK1, APH1A, RPL3, LGALS3BP, OGDH, SEMA3F, GPRC5A,
LIMK1, SLC6A8, MT-ND2, ATP13A3, MT-ND3, OAS3, RPS24, CXCL6, MT-ND5, RPL7A, KRT8, AGO2, BIRC5, MDH2, PHACTR3, PABPC1, HOXB13, HNRNPA3, MAL2, TTC3, ACTN4, SACK1H, HLTF, MARCHF6, PTTG1IP,
AIF1L, HMGN2, CRABP2, CSNK2A2, CCT8, KRT7, RPL28, RPS28, NAA50, PGM5, ALDOA, CSE1L, SEPTIN9, KLHL5, CALM3, HIPK2, COL18A1, CMBL, ACER3, DSP, EFCAB14, APP, LDHA, VDAC2, RHOA,
EIF4G2, CCT5, PPIF, PCNA, PCDHB16, BCL9L, GCN1, QKI, NUP210, RPL4, MT-CO1, SERBP1, LSR, TYMS, LTBR, ZC3H12C, SEMA3A, NACC1, TUBB2A, SPINT1, TNS3, SPEN, PDXK, SON, REEP3,
CLTC, EIF5A, EIF3CL, NCAPG2, CNOT1, TNPO1, HCFC1, MT-ATP6, NPAS2, LRPPRC, IDS, DYNC1H1, ATP5PO, NOX5, SLC4A7, DAZAP1, PFKL, RACK1, AMOTL1, PPP2R1A, PTPRS, PIEZO1, EPAS1, SUCO, RPL14,
SMARCA4, SLC5A3, EIF3I, SET, CBX5, CA12, HSP90AB1, GAA, SLC22A5, RPS6KA3, RPL27A, CHCHD2, TSPAN15, ERGIC2, CCND1, DCAF7, SERPINB7, GART, CD44, RPL36, TMPO, GM2A, RPS5, HSP90AA1, CARM1,
TACC1, PTPN11, TUBB4B, MSMP, LRATD2, TNFRSF21, ST14, TOX4, PRRC2C, FLII, PGAM4, RAN, TXNRD1, EEF2, PTMA, CLDND1, IGF2R, TFDP1, SLC7A5, HUWE1, MT-ND4, HSPG2, MET, RMRP, FZR1,
DNPEP, MFN2, HSP90B1, H2AZ1, MKI67, PRRC2A, RPL36AL, SLC25A6, PGK1, EIF4B, GOLGA4, CTSC, SLIT2, MT-CYB, RNF213, FBN2, ATP9A, NFIC, NR2F1, SLPI, ZYX, C2CD2, NCOR2, TFPI, VDAC1,
RAD21, ACTG1, LPCAT1, SYT16, KAT6B, TWF1, SLC2A1, TMEM123, TXNIP, PRPF8, ANXA11, ZNF248
